Organism: Homo sapiens
Source: Enrichr library L1000 Kinase and GPCR Perturbations
Set type: genes differentially expressed after knockdown, knockout, mutation or overexpression of the named gene
Resource: https://clue.io/

Up-regulated or higher (300):
GAL, FUT2, CRYBA1, MTMR8, CCDC121, NEB, SLC6A5, SNTG2, MYOZ2, INVS, GFOD3P, OR6A2, COQ8B, FRMPD1, OR2W1, TRPC4, ACSS3, IVD, CHRNB4, MAP1LC3C, ADRA1B, AVPR1B, NEIL1, GCM2, ZNF80,
TIMM17A, CBX8, TDRD3, LOC100294145, PCDHGA11, SYCE1L, TSPAN2, OR2J2, AFAP1, FOXD3, RUNX1, NOS2, LCMT2, GPALPP1, PPP4R2, FAM135A, N4BP2L2-IT2, GART, ZC3H7B, RPS14P3, SCARB1, CYTH4, ADARB2, KCNJ16, HS3ST1,
GLRX, VENTXP1, ITGB1, PCDHB17P, ZNF132, MAGIX, ATP1B4, GLRA3, TJP3, ZNF268, OR2F2, PAX1, THAP9, TRAF3IP2, LTK, FAM13C, MLNR, PCDH11Y, ATG12, AAMDC, MC1R, EIF3K, DHX34, KCNS1, BMP8B,
PTPRJ, TGFB2, SPG7, SLC4A10, C14orf93, SARDH, NMBR, UBE2D1, GSC2, GON4L, ADRA1A, ZNF674, ARHGEF15, KLHDC2, PDE4C, ARSF, PSG11, SPICE1, DELE1, IFT56, CMKLR2, GLRA1, PKD2, SERTAD3, RPL7,
NIT1, FAABTP, MLLT10, ENOSF1, PTH1R, WNT1, NFATC1, HOXA2, TBC1D29P, FAM224A, SKI, FPR3, MGC4859, SLC16A10, RBM12B, TPR, ADCY1, ZNF839, CSRP3, TMOD2, ATP2C2, PODNL1, NPY2R, HERC4, HOXA5,
MTMR7, FCGR1A, PRUNE1, SNAPC3, TXN2, SMC2, MYT1, MTRF1L, KLF12, PPP1R17, ANKRD36BP2, AGBL3, TRADD, MRPS11, CNNM1, SLC4A5, ZMYM5, WNT2B, TRIM10, DYRK2, ZNF223, RBMXL2, HNRNPA3P1, SCAI, NCOA2,
CSH2, EID1, PARPBP, TCAF1, BPESC1, RALGDS, PPARGC1A, TMA7, ZNF214, DNAJC28, MYH6, MYO7B, ZSCAN26, CD28, EIF3M, ARMC8, OR10C1, VPS26A, LOC1720, MGC13053, ZNF614, SURF1, SLC28A2, TAGLN2, LAMA2,
RPL6, MUM1, TNNI1, GH1, IL12B, ZNF355P, ZBED4, LPL, TUG1, SEC24D, SPTLC3, NAG18, MSH4, ZNF81, CFHR2, OR2B2, TNFRSF4, TUB, FAM106A, STXBP3, CGA, PSMA2, TBC1D30, RAB9BP1, SDAD1,
CLCA3P, ACOXL, CFAP68, BTN2A3P, MAGEB4, CCDC144A, FSHR, ZNF221, RAVER2, PRPH2, RPL13, PCDH11X, GNAT2, FAM149B1, LILRP2, HEXA-AS1, ZNF280D, NOTCH3, PDE6C, RFX3, RPS3A, MYH1, TEX13B, PRO2012, ZNF343,
MLL4, GJA9, HES2, MOGAT2, EDA, LHCGR, MRPS18C, ADAMTS12, SNX7, ACSL6, ANKRD34C, UTS2, TLR4, NRG2, H4C7, HLA-DRB4, LINC00588, RAC1, RASGRP2, KLRC3, GPR75, MCF2, ATP5F1A, TMEM254, MC5R,
GPR135, FLJ21369, RPS28, RPS24, FUT5, CHRNB3, VHL, GPR65, RPL5, ERC1, TAS2R8, PFKFB2, ZNF780B, RARS2, IMPG1, XYLB, GUCY2D, MYO7A, RFXAP, ZNF471, UCP2, IFNA16, LDHAL6B, FERRY3, RPS14,
RMI1, ZNF814, SLA, PSMA5, TBX5, GREB1L, ETV3, TSPAN32, IL9R, FAM20B, GAS2, ZNF391, TEX15, C8orf44, ZKSCAN7, NPHP1, PTH, SPRR3, GRM7, CARF, UBE2I, INPP5E, MAP1LC3B, CASQ1, LRRC19

Down-regulated or lower (300):
ITGA10, GAP43, MARCHF7, FZR1, TLE4, CLTA, CDK2AP1, GNAI1, PRKAG2, CDK5R2, OBI1, NABP2, NINJ2, TAFAZZIN, AMELY, NHEJ1, OR5I1, PCNA, EYA3, CYP20A1, ASAP3, EVX1, TNFAIP1, ADAM20, IGFALS,
LOC100507284, TUBA3D, IL24, CSNK1G2, LOC81691, SCN1B, GJB3, PPP2R2D, CFAP74, GIT2, GPA33, TRAPPC12, INSL6, HFE, CASP6, MRC2, POP7, ULBP1, FGF18, MED27, RNF126, SSTR1, ORMDL2, GP2, MEST,
ATAD3A, GUCA1B, RBFA, GLB1L, CUX1, NPTXR, SMARCC2, PTCD1, MEPCE, FAM110D, SFTPB, ANKRD12, PKLR, EPHA1, MAB21L2, TNK2, ZNF408, KCNC2, CRYBB2P1, CLCN4, CARD10, NANS, LEFTY2, ADNP2, TRIP13,
NUP93, MAMLD1, ANKLE2, SIDT2, HOXB3, CNR2, HTR1D, LMO1, IL2RA, UBA7, P2RY2, KIF3A, AGPS, MDK, DIO3, KRT76, PUF60, SOCS3, ANP32A, MAF, PLXNA3, LGALS4, HMCES, GGCX, SPTBN2,
TTK, COPS8, CHST3, PEX5, SIPA1L3, AHCYL1, TMCO1, RCE1, ABCG4, KAT8, RTN4, SH3YL1, ACBD4, SRC, SNX16, GTF2A1, BCL2L10, CDK7, HNRNPUL2, GDF15, TYMS, PDCL, SLC25A40, CACFD1, RNF8,
CD44, MOK, BORCS8, TACC1, ZBTB7C, HOXA11, BCAP29, FOXM1, WDR4, TMEM248, HABP4, PHLDB1, DCT, WNT16, HMGB1, PRSS22, FAM234B, IGHD, C3orf52, PCBD1, SAP130, NIN, LBX1, NCOR2, TPRA1,
SH3GL1, CTCF, SERPINB3, PHF7, C11ORF48, KLF8, MTNR1B, PIGQ, TOP3A, C2orf72, PFN2, MOSPD3, VWA7, CACNG1, ATG4B, ZNF576, COQ2, IHH, IRF7, GTF3C3, AKAP11, PGAP6, HIVEP3, SUPT20H, TSC22D4,
SPTBN4, CLTB, NUFIP1, CA14, STK24, GALNT2, AKR1C3, C1R, MMP11, FKSG49, TMEM106B, CYLC1, GLRX3, MRPS18A, SMURF2, KSR1, MLEC, SPINK1, ATP8B4, MFAP1, GCGR, NIPBL, MYO1A, LRP1, TENT4A,
TCP11L1, SESN1, OR1A1, GPN2, TPGS2, TBL2, CAV1, ZNF16, KRT38, DHX32, ATP1A3, KIDINS220, MAPRE3, DKKL1, FBXO42, GPR107, NECTIN2, RREB1, ANKRD40CL, GFRA3, CAB39, SPEF1, TP53I3, TPP1, SLC35C1,
MKLN1, SLC5A5, GSK3A, KIF5C, ZNF536, FAM168A, DCAF11, STK11, IPCEF1, LRCH4, MECR, PKDREJ, CWF19L1, SHBG, TRIP12, ZIC4, KLK13, ERBB3, CSRP1, UTRN, PLK4, CNGB3, KRT32, COL18A1, PRPF19,
TMEM131L, TRIB3, ITGB4, POLR2E, ANXA2P3, DPEP3, MAP6D1, TXNRD1, BLVRA, TRIO, ZFYVE16, OSBPL10, GPAA1, KIAA0040, NPR2, TIMM10, SQSTM1, WNT10B, MUC8, SLC25A12, HMGN5, TUBA8, KRI1, CAVIN1, KDM4B,
SYNJ2, B3GNT4, KPNA3, NYNRIN, STOML2, BPNT2, ACOX3, MARS1, PRKCH, PLEKHF2, MMP13, TMEM132A, ARFGAP2, NVL, MEP1B, RXYLT1, MAP4K2, CKAP5, PROC, MAPKAP1, PSMC3, POU6F1, TNFRSF1A, CEP55, ABCB7

Set: EPHA3 knockdown 96h A549
